Organism: Mus musculus
Source: Enrichr library RNAseq Automatic GEO Signatures Mouse
Set type: genes differentially expressed between conditions of a GEO RNA-seq study

Up-regulated or higher (250):
Smim1, Lgr5, Casd1, Gan, Rab43, Shisa2, Pgap4, Camsap3, Nsmce4a, Arvcf, Serpinf1, Tcn2, Cib2, Lsm14a, Rflnb, Ddt, Tgfb1i1, Arhgap44, Itgbl1, Cnot11, Clmb, Paqr5, Pxdn, Marchf2, Hmcn1,
Prkar2b, Cpxm2, Cercam, Rhobtb1, Sebox, Gask1a, Palm, Galnt10, Trim2, Npepl1, Timp2, Srpx, Amigo1, Col4a4, Actc1, Tril, Pigp, Ctbp1, Utrn, Eif1b, Usp32, Anp32a, Gli2, Pcolce, Nbea,
Ift54, Ptch2, Cavin3, Plac9, Lzts2, Cyp1b1, Gga2, Cttnbp2, Mxd4, Ppp1r13b, Fam171b, Rcan1, Isoc1, Acta2, Cbs, Col8a2, Mapk3, Sdhb, Syde2, Ism1, Ednrb, Aspn, Pid1, Gm21451, Lrig3,
Adamts20, Usp12, Spry1, Trf, Omd, Rdx, Rassf2, Prelp, Ccdc80, Arhgap20, Gamt, Col16a1, Adgrd1, Mtmr3, Gstm5, Sesn1, Tfeb, Fam110b, Nat8f3, NAT6, Zc3hav1l, Dnajb14, Ccdc88a, Gm9913, Fabp4,
Tmem229a, Pfn2, Irs1, Serf1, Dnajc13, Fzd4, Msrb3, Bmp1, Farp1, Klhl22, Wfdc21, Mmp23, Thbs3, Rsu1, Nek9, Aldh2, Tnxb, Cpz, Nisch, Il17rd, Serpinh1, Sgce, Ccdc50, Tdrd7, Col15a1,
Fndc1, Col4a2, Fbxo31, Cbx6, Fstl1, Mmp2, Rtl8b, Sdc2, Ankrd6, Dlg4, Rassf4, Slit3, Ltbp4, Col1a2, Cygb, Timp3, Zc3h14, Mapk8ip1, Mturn, Ric1, Prrg3, Ntrk2, Lamc1, Creb3l1, Cxcl12,
Fcor, Thra, Sparc, Fkbp10, Ago1, Spon2, Entrep1, Myl9, Adamts10, Sbf2, Sik1, Sdc3, Adcy9, Dcn, Paxip1, Pakap, Hdgfl3, Lrig1, Phpt1, Il11ra1, Rab3b, Gpr153, Cd34, Kank2, Cd302,
Zfp768, Slc16a7, Adcy5, Col4a5, Arhgap24, Adgra3, Slc29a1, Fgfr4, Myh10, Rnf144a, Prrc2b, Zfp704, S100a13, Specc1l, Ccdc74a, Klhdc2, Tmem184b, Dync2li1, Pkn1, Ip6k1, Chst12, Slc1a3, Unc119, Muc15, Lhx2,
Plpp3, Hibch, Clec3b, Btnl9, Trp53inp1, Akap17b, Pltp, Dynll2, Clec11a, Fgfr2, Ulk2, Zfp628, Fkbp14, Erf, Penk, Copz2, Nrep, Mme, Mfap4, Slc35g1, Lamb1, Pard3b, Igfbp5, Arhgef10, Arhgap18,
Col1a1, Nhsl2, Scara5, Pdgfrl, Prpf40b, Bicc1, Blvrb, Col5a1, Vac14, Arl3, Selenom, Tns3, Scara3, Selenon, Zfp422, Ei24, Crip1, Tprg1l, Sbspon, Enpp4, Col4a1, Cdkn1c, Pycr1, Nt5c3b, Scai

Down-regulated or lower (250):
4931440P22Rik, Abca12, Actr2, Adgrg7, Aff4, Ak2, Akr1b8, Akr1d1, Aqp3, Aqp9, Arg1, Arln, Arrdc4, Asprv1, Atp11b, B4galnt1, BC100530, Bcl2l15, Bcl3, Bhlhe40, Bicd2, Ca12, Cbr3, Ccdc88b, Cd24a,
Cdhr1, Cdk5r1, Cdk6, Ceacam19, Cers3, Chga, Chi3l1, Chil4, Ckmt1, Cldnd1, Clic1, Cltb, Cmtm1, Cotl1, Cpa4, Cpox, Crabp2, Csf3, Cttn, Cyp2b10, Cyp8b1, Cysrt1, Defb1, Defb14, Degs1,
Degs2, Dsc3, Dsg1b, Dsg3, Eda, Egln3, Elf3, Enah, Eno1, Entpd7, Ephx3, Eps8l1, Esyt3, Fam162a, Fam3b, Fetub, Gba1, Gba2, Ggct, Ggh, Gjb1, Gk, Glo1, Glrx, Gm10177,
Gm18294, Gnai3, Gpx1, Grhl3, Grid2ip, Gsdmc, Hbegf, Hcar2, Hif1a, Higd1a, Hk2, Ide, Ifi202b, Igf2bp1, Igfl3, Igsf3, Il17rc, Il1a, IL1F9, Il24, Il36a, Il36b, Il36rn, Il4ra, Inava,
Irak4, Irx3, Itpk1, Kctd4, Rbp2, Kif17, Klk10, Klk12, Klk13, Klk5, Klk6, Klk7, Klk8, Klk9, Krit1, Krt14, Krt16, Krt6a, Krt6b, Lce1e, Lce1f, Lce1g, Lce1h, Lce1i, Lce1k,
Lce3a, Lce3b, Lce3d, Lce3e, Lce3f, Ldlr, Lpin2, Lrrfip1, Ltb4r2, Lypd3, Manba, Maoa, Map2k4, Map7d1, Mark4, Mctp2, Mmp10, Mmp13, Mroh6, Myd88, Myo1e, Myo5b, Nbeal2, Nccrp1, Nfkbiz,
Ntrk1, Nucb2, Otud7a, Pla2g4d, Pla2g4e, Pla2g4f, Plau, Plcg2, Plcxd1, Pld2, Plekhb2, Pls3, Pmaip1, Ppard, Ppargc1b, Prdx5, Prelid1, Prl8a1, Prmt2ip, Prr13, Prss12, Prss22, Prss27, Ptges, Ptgs2,
Ptk6, Rbms1, Rdh13, Retnlg, Rgs12, Rgs20, Rhof, Rnase2a, Rnf225, Rps6ka4, Rptn, S100a8, S100a9, Sack1a, Samd12, Samhd1, Sc5d, Scnn1g, Sdr9c7, Sec14l2, Serpina9, Serpinb3c, Serpinb6c, Sh3kbp1, Slc10a6,
Slc20a1, Slc25a48, Slc28a3, Slc2a1, Slc37a2, Slc5a1, Slc6a20a, Slpi, Smim3, Smpd3, Socs3, Sox7, Sprr2a1, Sprr2a2, Sprr2d, Sprr2e, Sprr2f, Sprr2g, Sprr2i, Sprr2j-ps, Sprr5, Sptlc2, Stfa1, Stfa3, Stom,
Stx11, Tbc1d2, Tcaf2, Teddm3, Tes, Thbd, Tiam1, Tmem125, Tmem50b, Tmem51, Tmem79, Tmprss11b, Tmprss11g, Tpm4, Trex2, Twf1, Txn1, Tyro3, Ubash3b, Ube2n, Ubl3, Urah, Wdr62, Wfdc12, Zc3h12a

Gene list: Atopic Dermatitis Nestin-Cre Ikk2 GSE109936 1
Study: GSE109936
